Fosl1 KO mouse GSE43695 sample 430
Mus musculus, Enrichr library Gene Perturbations from GEO

Study: GSE43695
Set type: genes differentially expressed after knockdown, knockout, mutation or overexpression of the named gene
Resource: http://www.ncbi.nlm.nih.gov/geo/

Up-regulated or higher (405):
2010016I18Rik, 2410024N13Rik, Grp, 9330175E14Rik, 9530009G21Rik, A530040E14Rik, AB010352, Abi3bp, Ccr9, Acss1, Actn2, Adam28, Adck1, Adgrg5, Adipoq, Agr2, Aif1, Aim2, Akr1c19, Alas2, Alkal1, Angptl7, Aoc1, Ap1s3, Ap5m1,
Apod, Apol7c, Aspn, Atp6v0e2, AW112010, B3galt2, B3gnt5, Baiap2l1, Bank1, Bbof1, Bbox1, BC023105, BC048546, BC147527, Bckdhb, Bdkrb1, Bhlha15, Blnk, Bmp4, Bpifa1, Bpifb1, Btla, C1ra, C1rb, C1s2,
C6, Ca3, Ccdc33, Ccdc85a, Ccl11, Ccl19, Ccl22, Ccl8, Ccr6, Ccr8, Cd19, Cd2, Cd209a, Cd209d, Cd22, Cd226, Cd27, Cd28, Cd3e, Cd3g, Cd4, Cd5, Cd55, Cd59a, Cd69,
Cd72, Cd79a, Cd79b, Cd96, Cecr2, Cerkl, Cfap144, Cfap61, Cfap95, Cfd, Chad, Chi3l1, Chrdl1, Ciart, Cidec, Ciita, Ckmt2, Clca1, CLCA4, Clec9a, Cmah, Ccr4, Cnot8, Cntfr, Cox7a1,
Cox8b, Ctla4, Cxcl9, Cxcr5, Cxcr6, Cyfip2, Cpn1, Cyp2a5, Cyp2e1, Cyp4a12a, Cyp4a12b, Cyp7b1, Cytl1, Dapl1, Dbp, Dcn, Cr2, Derl3, Dmkn, Dnah6, Dnah8, Dnai3, Dnal1, Dnase1l3, Eaf2,
Ebf1, Ecm2, Edil3, Efhb, Elovl6, Eno2, Eno3, Enpp2, Hlf, Epb41l3, Fam3d, Fbp2, Fbxl13, Fcer2a, Fcmr, Fcrla, Fcrl1, Fhdc1, G530011O06Rik, Gabrp, Gal3st2, Gata3, Gatm, Gbp11, Gbp2b, Gbp4,
Gbp6, Gcsam, Gfra2, Gimap3, Gimap7, Glycam1, Gm10509, Gm12250, Gm4841, Gp2, Gpr141b, Gpr171, Gpr174, Gpr33, Grap2, Grem2, Gstm6, Gzmb, H2-DMb2, H2-Ea, H2-Ob, H2-Q5, H2-Q8, H2-T24, Haao,
Hamp, Haus2, Havcr1, Hba-a1, Hey2, Hoatz, Hs6st3, Icos, Icosl, Ifi202b, Ifi44, Ifi44l, Ifit3b, Igh-VX24, Igha, Ighg3, Ighm, Ighv1-26, Ighv1-53, Ighv1-72, Ighv14-2, Ighv3-6, Igk-V1, Igk-V28, Igkc,
Igkj1, Igkv1-117, Igkv1-135, Igkv10-96, Igkv19-93, Igkv4-55, Igkv4-59, Igkv4-68, Igkv4-80, Igkv4-91, Igkv5-43, Igkv6-15, Igkv6-20, Igkv6-23, Igkv8-19, Igkv8-30, Igkv9-120, Iglc3, Iigp1c, Ikzf3, Il12rb2, Il1a, Il2ra, Il2rb, Il33,
Il4i1, Il7r, Inpp4b, Irf4, Isg15, Itgae, Itih4, Itk, Jchain, Kcnj13, Kcnj3, Klhl4, Klk1, Klk13, Klra3, Klrb1f, Klrg1, Klri1, Klrk1, Kmo, Krt5, Lat, Lax1, Lck, Lgr6,
LOC100048884, LOC433053, LOC435333, LOC637260, Lrmda, Ltb, Ltf, Lum, Ly6d, Ly86, Lypd2, Lypd8l, Map4k1, Mb, Mcoln2, Mcub, Mef2c, Meig1, Mela, Mgl2, Mir126a, Mir181a-1, Mir215, Mir490, Mir568,
Mir687, Mlip, Mmp12, Mmrn1, Ms4a1, Ms4a4b, Muc20, Muc5ac, Muc5b, Mup2, Mup5, Mup7, Mustn1, Mx2, Myb, Myh6, Myl1, Myl4, Myl7, Mzb1, Naaladl2, Napb, Ncr1, Nkg7, Nppa,
Npy1r, Ocel1, Ociad2, Or4k50, Or51a42, Or5p70, Or8g30, Orm2, P2ry10, Pax5, Pdcd1lg2, Pdcd4, Per3, Phf11c, Pianp, Pigr, Pla2g2d, Plekha6, Pln, Pof1b, Polr3g, Pou2af1, Ppargc1a, Ppil6, Prxl2a,
Rasgrp1, Rcan2, Reg3g, Retn, Rsph4a, Saa4, Scgb3a1, Scgb3a2, Scimp, Septin1, Septin3, Serpina9, Sfrp2, Sh2d2a, Shcbp1, Siglecg, Siglech, Slain1, Slamf1, Slamf6, Slamf8, Slc14a1, Slc15a1, Slc23a1, Mup1,
Slc28a3, Slc39a4, Slc5a8, Slpi, Smpx, Snca, Snord37, Snord53, Snrpf, Sorbs2, Sord, Spib, Spink1, St8sia4, Stap1, Stat4, Steap4, Stxbp4, Sult1d1, Synb, Tc2n, Tent5c, Tespa1, Tex26, Tff2,
Tgtp1, Themis, Tigit, Timd4, Tlr11, Tlr9, Tmc5, Tmem232, Tnfrsf13c, Tnfrsf17, Tnfrsf4, Tnip3, Tnni3, Tnnt2, Traf1, Traf3ip3, V165-D-J-C mu, Vmn1r201, Vpreb3, Vsnl1, Wfdc12, Xcr1, Xkrx, Zfp459, Zfp791,
Zfp831, Zfp868, Zfp931, Zfp975

Down-regulated or lower (195):
Fmod, Klra2, Csf3r, Emilin2, Dgkg, Tinagl1, Trim30b, Rab6b, Tnfsf14, Or51a25, Or10ak12, Ppp1r3e, Pttg1, Tm4sf4, Or5b12b, Tubb1, Trim12a, Rspo3, Fosl1, Fosb, Siglecl1, 5730408K05Rik, Pdk4, Spatc1, Cd33,
Itpripl2, Fabp7, Snora73b, Nrep, Col6a3, Nrg3, Or51s1, Serpinh1, Cd300lf, Lcn8, Ctla2b, Or13c7, Tarm1, Slfn4, F13a1, Dusp1, Or6z6, Cxcr2, Rrs1, Adam34l, S100g, Chchd2l2, S1pr3, Mmp9, Nherf4,
Pappa, Adam12, Nlrp1c-ps, Ifnl3, Mxd1, Capns2, B3gnt3, Asprv1, Tas2r135, Kcnj14, S100a9, Adamts4, Fos, Sprr1a, Map3k6, Ngp, Rbis, Peg3, Dcpp3, Or10c1, Ifi208, Mgp, Cd109, Cxcl2, Ifitm6,
Plat, Chil3, Mmp8, Inhba, Mup6, S100a8, Serpinb2, Gm16441, Cck, Rprl2, Fas, Cstdc4, Arg1, Stfa1, Crispld2, Ecm1, Col5a3, Trem1, Has2, Adamts1, Vmn2r129, Cxcl3, Rdh12, Hdc, Hmox1,
A2m, Mirt1, Akap12, Reg3a, Nfil3, Lilra6, Or14a259, Adamts12, Apoc2, Fn1, Mrgpra2a, Or12e13, Spon2, Cyp2d11, Lpl, Tnc, Itgam, Ccbe1, Or51af1, IL1F9, Alox12, Peli2, Gjb3, Myog, Depp1,
Or2c1, Cyp4f18, Inhbb, Coxfa4l3, Nfe2, Epha3, Adamtsl2, Fst, Rflnb, Zfp352, Spata31d1c, Scrg1, Fbln2, Or2ak5, Meox2, Siglece, Apold1, Myo7a, Acod1, Sox11, Il1r2, Or52s6, Gm5150, Ereg, Wnt2,
Rras2, Acta2, 6030498E09Rik, Grin2a, Slc27a6, Adm, Ppbp, Speer8-ps1, BC018473, Trim30d, H2-M10.4, Htr2a, Hapln1, Trem3, Or10ak9, Treml6, Serpine1, Apoc4, Clec4d, Or6c8, Ftcd, Cemip, Vwf, Gpnmb, Plin2,
Slfn1, Or5p63, Hal, Retnlg, Ackr3, Ang4, Mir223, Or10al4, Vcan, Slc6a2, Ear6, Sumf2, Slc11a1, Samd4, Ctse, Itga5, 4930560O18Rik, Col1a1, Trem2, Eln
